Gene set: GSE202434,GSE202438 9 V 0 TALAZOPARIB HUMAN
Species: Homo sapiens
Database: Enrichr library RummaGEO DrugPerturbations 2025
Study: GSE202434, GSE202438
Set type: genes differentially expressed after treatment with a drug or compound
Resource: https://rummageo.com/

Up-regulated or higher (231):
CCDC47, FOSL2, MSH6, EGR1, CBX1, ZNF414, KHDRBS1, WDR33, UBQLN1, GJA1, SNRNP40, PTGES, KDSR, MAGEA4, PTGFRN, ZFP36, CBX2, SORD, IGFBP7, DARS2, ARF5, B4GALNT3, HOXD4, OTULINL, DPPA2,
NCAPG, CDCA7L, MARCHF6, TEAD3, PDGFA, HS3ST6, TALDO1, CAMKK2, MCM4, CBL, MCM7, RPS6KA1, CAPRIN1, HNRNPA3, TNNT3, ARHGEF39, DDI2, ADM, RAD51, TBCD, MTMR12, PNPLA2, RNPEP, SPPL3, TLE1,
OST4, BCL11A, CRKL, NAIF1, TRAPPC1, CD83, MSL2, SYTL3, CNNM2, OXSR1, ZNF324, SEMA3F, ZDHHC9, FANCD2, CTAG1A, ECHS1, PLA2G2A, ZNF584, COX7B2, RBM12, PEX10, PABPC4L, DNMT3B, ATRAID, SAGE1,
ICMT, JUN, RPAP1, SLC4A1AP, THADA, RNASEH2A, GJB2, LMNB2, RTN4R, SPC24, KCTD11, PAFAH1B1, LAMP1, KLF5, CNTNAP3B, ACSS1, SLC7A1, COL1A1, TMEM102, SLC12A8, CCDC85A, ABHD5, NONO, SNX17, LNX1,
ZFP36L2, UBE4A, RNF168, KIAA0930, MACC1, CDH15, MCM6, TOLLIP, RANBP9, AQP3, DHX36, MEMO1, PCSK6, PARK7, SMU1, CTSF, HNRNPK, BCAT2, PIK3IP1, CHST14, MAGED4, XAGE1A, CHRAC1, HOXC12, UBE2K,
HTR2C, C6orf132, MXRA7, LCE3D, RYR1, VPS51, EIF2AK4, TSLIG3B, MAB21L1, HNRNPM, RAB43, METTL18, ANP32E, KIF1B, PABPC1, LLGL1, SH2D3A, TRDN, CDIN1, PSMA1, HNRNPA0, ENOX2, HOOK1, PPDPF, HOMER2,
OR8G5, RAD23A, BCL7A, ATP2A2, GATA2, SPINT1, FOXK1, EMILIN3, NLRP7, BIRC5, RAB40C, NDRG1, PRKCD, CMBL, ITGA6, H3C7, TTYH3, JAG2, ZNF675, STK11IP, MAP2K7, WNT10A, SPART, MAP3K4, STT3B,
SPINT2, AKR1C2, GRID1, GALNT3, PJA1, WIPI2, PCBP1, ULK1, SSX2IP, WDR76, MRPL13, ZNF367, RNF26, CREG1, EGLN3, ZBED4, NLRP2B, PTGS2, GRK3, ENTPD2, WWP2, SBNO1, RNF44, NATD1, BCAS1,
ACTR8, MAGEA6, MAGEA3, ADGRG1, PHF13, ETS2, PLEKHF1, BRD3, HADHB, UNG, TMEM54, CRB3, SPOCK1, PPP3CA, JAGN1, SOX4, LFNG, CTNNB1, RNF10, GPN1, PRIM2, MFN2, ARL6, GLTP, CCZ1B,
NDC1, S100A7, PSME4, CD59, CCNI, ZNF518B

Down-regulated or lower (1471):
A2M, AASS, ABCA1, ABCA3, ABCB6, ABCD1, ABCD4, ABHD14A, ABHD16A, ABI2, ABI3, ABL2, ABRAXAS1, ABTB2, ACAD11, ACBD5, ACE, ACER3, ACOT12, ACOX2, ACSL5, ACSM5, ACTR3B, ACTRT3, ADAM19,
ADAM8, ADAMTS2, ADCY6, ADGRA2, ADGRG2, ADH1C, ADI1, ADM2, ADO, ADPGK, AEN, AGAP4, AGAP6, AGAP9, AGPAT1, AHI1, AIDA, AK6, AKR1B1, AKT1, AKT3, ALDH1L2, ALKBH3, ALS2, AMHR2,
ANGPTL2, ANK2, ANKRD1, ANKRD10, ANKRD26, ANKS4B, ANLN, ANO1, ANO6, ANTXR2, ANXA3, ANXA5, ANXA6, AP1G2, AP1S2, AP3B2, AP3M2, APLP1, APOBEC3G, APOL2, APOL3, AREL1, ARFGAP1, ARFRP1, ARGLU1,
ARHGAP18, ARHGAP20, ARHGAP24, ARHGAP26, ARHGAP30, ARHGAP9, ARHGEF2, ARHGEF37, ARHGEF6, ARID4A, ARIH2, ARL10, ARL2, ARL2BP, ARL4C, ARMCX4, ARPC2, ARPC3, ARPIN-AP3S2, ARRB1, ARRDC4, ARSD, ARSG, ASAH2B, ASAP2,
ASB9, ASIC2, ASNS, ASPH, ASPHD1, ASS1, ATAD2B, ATAD5, ATF4, ATF5, ATG101, ATG12, ATG16L1, ATL1, ATOH8, ATOX1, ATP11C, ATP2B4, ATP5F1E, ATP5MC2, ATP5ME, ATP5MJ, ATP6V0E2, ATP6V1B2, ATP6V1D,
ATP6V1E1, AURKA, AVL9, AXL, AZIN2, B3GALNT1, B3GALT5, B4GALT5, BAMBI, BANK1, BATF2, BAZ1A, BCAR3, BCL2L1, BCL2L2, BDNF, BEND6, BET1, BET1L, BFSP1, BIRC3, BLZF1, BMP4, BMPER, BOD1,
BOLA2-SMG1P6, BORA, BPI, BST2, BTBD6, BTC, BTG3, BTN2A1, C11orf21, C12orf57, C14orf132, C16orf95, C2orf66, C4BPB, C6orf141, C6orf47, C6orf62, CA13, CA2, CACNA2D1, CACNA2D4, CACNB1, CACNG6, CADM4, CADPS,
CALB1, CALB2, CALD1, CALHM2, CALM1, CALU, CAMK2D, CAPN2, CAPN5, CAPNS1, CAPRIN2, CARD16, CARD19, CARD8, CARS1, CASP10, CASP8, CAVIN2, CCDC106, CCDC112, CCDC122, CCDC14, CCDC190, CCDC51, CCDC68,
CCDC69, CCDC71L, CCDC88A, CCDC88C, CCDC9B, CCL2, CCL5, CCN3, CCNB1IP1, CCNG1, CCNL1, CCNL2, CCNQ, CCNT1, CCPG1, CD274, CD4, CD40, CD63, CD74, CD99L2, CDCA2, CDH11, CDH5, CDK1,
CDK15, CDK17, CDK7, CDKN3, CDYL2, CEACAM1, CEACAM6, CEND1, CENPU, CEP135, CEP170, CEP20, CEP250, CERK, CERS6, CES2, CFAP73, CFB, CFDP1, CFH, CFL2, CFLAR, CHAC1, CHCHD2, CHKA,
CHMP7, CHN1, CHPT1, CHRNA1, CHRNG, CHST1, CHST6, CIB1, CIBAR1, CIITA, CIMAP1B, CIPC, CIRSR, CLCF1, CLDN12, CLDN15, CLEC1B, CLIC1, CLIC4, CLIC5, CLIP3, CLK4, CLN5, CMKLR1, CMPK2,
CMTM3, CNIH3, CNPY2, CNRIP1, CNTLN, COBL, COCH, COG3, COL18A1, COL6A3, COL9A3, COLEC11, COPS8, COPZ2, COQ9, CORO1A, COX8A, CPE, CPED1, CPNE7, CPNE8, CPT1B, CPVL, CRABP2, CRACDL,
CRAT, CREB3L1, CREBZF, CRH, CRIP2, CRY1, CSF1, CSF2RA, CSPG4, CSPP1, CSRNP2, CSRP1, CST4, CSTB, CTNNA2, CTSL, CTSZ, CUEDC1, CUL1, CXCL1, CXCL10, CXCL12, CXCL5, CXXC1, CYB5R2,
CYSTM1, CYTH2, DAB2IP, DAPK1, DBNDD2, DCBLD1, DCBLD2, DCLK1, DCTN5, DCUN1D2, DDAH2, DDIT3, DDIT4, DDX1, DDX17, DDX24, DDX39B, DDX42, DDX5, DDX60, DDX60L, DEGS1, DENND5B, DGKE, DHRS4L2,
DHX58, DIS3, DLC1, DLST, DMTF1, DNAH14, DNAH2, DNAJA3, DNAJA4, DNAJB6, DNAJB9, DNAJC1, DNER, DNMBP, DNMT3A, DOC2B, DOCK9, DOK4, DPEP1, DPF3, DPP4, DPY19L1, DPY19L2, DPY19L3, DPYD,
DPYSL3, DRAXIN, DSCAML1, DTX3, DTX3L, DUS4L-BCAP29, DUSP10, DUSP4, DUSP5, DUSP6, DYNC2I1, DYNLT2B, DYRK3, DYSF, E2F7, ECSCR, EDA2R, EEF1B2, EIF3M, EIF5, EIF5A2, EIF6, ELOVL6, EMILIN2, EMP1,
EMP3, ENC1, ENPP4, ENTPD4, EOLA2, EPHA2, EPSTI1, ERAP2, ERCC1, EREG, ERI1, ERN1, ERRFI1, ERV3-1, ESR2, ESRRB, ESYT2, ETFRF1, ETHE1, ETV5, EVA1A, EVA1B, EZH2, F8, FABP3,
FADS2, FAM131A, FAM167A, FAM177A1, FAM216A, FAM50A, FAM89B, FBN1, FBXO41, FBXO43, FBXO6, FBXO7, FBXW8, FCGRT, FERMT2, FFAR4, FGF13, FGFR1, FGFR1OP2, FIBP, FILIP1L, FKBP10, FKBP11, FKBP1A, FLII,
FLOT1, FLYWCH2, FMNL3, FNBP4, FOLR3, FOXN2, FOXRED1, FOXS1, FSD1L, FTL, FUT4, FUT8, FYN, FZD4, FZD7, G0S2, GAB2, GABRE, GADD45A, GAL3ST3, GALNT10, GALNT5, GALNT9, GARS1, GBP1,
GBP4, GDF15, GDPD5, GFPT2, GGNBP2, GGT5, GGT7, GLIPR1, GLRB, GLRX2, GMPR, GNE, GNG11, GNL3, GNPNAT1, GOLGA8B, GOLGA8T, GOLM1, GOLT1B, GORAB, GORASP2, GPAT3, GPAT4, GPNMB, GPR132,
GPR180, GPR68, GPRC5B, GPX7, GRAMD1B, GRB10, GSAP, GSPT2, GSTK1, GSTO2, GSTT2B, GTF2E2, GTF2IRD1, GTPBP2, GUK1, GVQW3, GXYLT1, HACD1, HACD3, HAPLN1, HAUS6, HCCS, HCK, HCLS1, HCN2,
HDAC9, HDX, HEATR3, HEATR5A, HECTD2, HERC3, HERC6, HGSNAT, HHEX, HIC1, HIF1A, HIVEP2, HJURP, HKDC1, HLA-A, HLA-B, HLA-C, HLA-DMA, HLA-DPA1, HLA-DQB2, HLA-DRA, HLA-DRB3, HLA-E, HLA-F, HMMR,
HOXB3, HPCAL1, HR, HRH3, HS3ST1, HSD11B1, HSD17B11, HSD17B12, HSD17B14, HSD17B4, HSD3B7, HSPA13, HTR1D, HYAL2, HYCC2, HYI, IAH1, ICA1, ICA1L, ICAM1, ICAM2, IDH2, IDS, IFI16, IFI27,
IFI27L1, IFI27L2, IFI35, IFI44, IFI44L, IFI6, IFIH1, IFIT1, IFIT2, IFIT3, IFIT5, IFITM3, IFNGR1, IFNL1, IFRD1, IFT27, IGDCC4, IGF2, IGFBP1, IGFBP4, IGFBP5, IGFBP6, IGSF9B, IKBIP, IL15RA,
IL1A, IL1B, IL1R1, IL1RN, IL33, IL6, IL7R, ING5, INPP5F, INPPL1, INSYN2B, IPO5, IRAK2, IRAK3, IRF1, IRF7, IRF9, ISG15, ITGA1, ITGA2, ITGB1, ITGB2, ITGBL1, ITPRID2, ITPRIP,
JAK2, JAM3, JRKL, KAT2B, KCNE3, KCNG1, KCNMB3, KCNMB4, KCNN4, KCNQ3, KCTD12, KCTD13, KCTD14, KCTD15, KCTD5, KCTD9, KDELR3, KDM3A, KHDC4, KHDRBS3, KIAA1191, KIAA1755, KIF21A, KIF6, KISS1,
KLC1, KLF6, KLHDC7B, KLHL3, KLHL35, KLHL42, KLK6, KMT5A, KRCC1, KRR1, KRT18, KRT8, KRT80, KRT81, LAMA4, LAMP3, LAP3, LAPTM5, LARP1, LARP6, LARP7, LCN2, LETM2, LETMD1, LGALS1,
LGALS3, LGALS9, LGALS9C, LIF, LIFR, LIMD2, LMBR1, LMO7, LOX, LOXL1, LOXL4, LPAR1, LPIN1, LRIF1, LRRC37B, LRRC75A, LRRK1, LRRN1, LSM1, LSM8, LTB, LTB4R, LTB4R2, LTBP3, LTK,
LTN1, LTO1, LTV1, LUC7L3, LXN, LY6D, LY6E, LY6K, LYPD1, LYRM1, MACF1, MAD2L1BP, MAFG, MALL, MALT1, MAP1B, MAP3K5, MAP4K4, MAPKAPK5, MARCHF4, MARK3, MASTL, MAT2A, MATN3, MAX,
MBOAT2, MCFD2, MCOLN2, MCTP1, MDGA1, MDK, MDP1, MEA1, MEF2A, MELTF, METTL17, METTL3, MFAP5, MFF, MGLL, MGP, MICA, MICB, MICU3, MLLT10, MLPH, MMP12, MMP2, MMP24, MMP28,
MOCS1, MOCS2, MOK, MOSPD1, MOSPD2, MRAS, MRC2, MRGBP, MROH6, MRPL32, MRPS35, MRPS6, MSH5, MSRB3, MT1E, MTRF1L, MTX2, MUSK, MVP, MX1, MX2, MXRA8, MYADM, MYBL1, MYEOV,
MYH15, MYL12A, MYL6, MYL9, MYLK, MYO19, MYO5C, MYRF, MYSM1, MZT1, NAA10, NAE1, NAP1L4, NAPB, NAPRT, NBAS, NBPF10, NBPF11, NBPF12, NBPF15, NBPF8, NCAPG, NCAPG2, NCEH1, NDP,
NDUFA13, NDUFB1, NDUFC2-KCTD14, NDUFS1, NECAP1, NECTIN2, NECTIN3, NEDD4, NEDD8, NEK9, NELFE, NEMP1, NES, NFATC2IP, NFKBIL1, NFKBIZ, NGDN, NGEF, NHLRC3, NHS, NKTR, NKX2-5, NKX3-1, NLK, NLRC5,
NME3, NMNAT2, NNMT, NOG, NOM1, NOTCH2NLR, NPAS2, NPC2, NPEPL1, NPFF, NPHP3, NPIPA2, NPIPB7, NQO1, NR1H3, NRG1, NRP1, NRP2, NRSN2, NSMCE4A, NSRP1, NT5C, NT5C3A, NT5E, NTSR1,
NUAK1, NUB1, NUDT22, NUDT6, NVL, OAS1, OAS2, OAS3, OASL, OBI1, OCIAD2, OGFOD1, OGT, OLIG2, ORC6, OSBPL3, OSBPL6, OSGEP, OSTM1, OXNAD1, P3H1, P4HTM, PABPC1L, PACSIN2, PADI1,
PAM16, PAQR5, PARD3B, PARP12, PARP14, PARP3, PARP4, PARP6, PARP9, PAXBP1, PBX2, PBX4, PCBD2, PCDHGA5, PCF11, PCGF3, PCID2, PCK2, PCM1, PCNX4, PDCD1LG2, PDE1C, PDE4D, PDE6D, PDHA1,
PDLIM2, PDLIM7, PDZD4, PEAR1, PECAM1, PEDS1, PEG10, PFDN5, PFKM, PGLS, PGPEP1, PHACTR3, PHF5A, PHLDA1, PHLPP2, PID1, PIK3AP1, PIKFYVE, PIP4K2A, PIP4K2B, PIPOX, PIWIL1, PLA2R1, PLAAT4, PLAU,
PLAUR, PLBD1, PLCB4, PLCD3, PLCG1, PLEKHB1, PLK2, PLLP, PLPP4, PLPP6, PLSCR1, PMAIP1, PMP22, PNISR, PNMA1, PNMA2, PNPT1, PODXL, POLK, POLR2G, POLR3D, POLR3F, POPDC3, PPARGC1A, PPIG,
PPM1F, PPM1N, PPP1R15A, PPP1R9A, PPP2CB, PPP2R2A, PPP3CC, PPT2, PPY, PRAG1, PRAME, PRDM16, PRDM8, PRELID3B, PREX1, PRICKLE1, PRICKLE2, PRKAG2, PRKAR2B, PRKD2, PRMT9, PRNP, PROB1, PRORP, PRR15,
PRR3, PRSS21, PRSS22, PRTFDC1, PSCA, PSD3, PSIP1, PSMB10, PSMB8, PSMB9, PSMC3IP, PSME2, PSME3IP1, PSPC1, PSPH, PTCD3, PTK6, PTPN12, PTPN9, PTPRE, PTPRH, PTPRJ, PTPRN2, PTRH2, PTTG1IP,
PTX3, PUS7L, PXK, PXMP2, PYGM, RAB18, RAB24, RAD51C, RAD51D, RAI1, RANBP17, RAPGEF3, RARRES2, RASA3, RASGRF1, RASGRP3, RASL10B, RASSF1, RASSF3, RASSF4, RASSF8, RBBP8, RBCK1, RBM3, RBM39,
RBM5, RBP1, RBP4, RCAN1, RCN1, RDH11, RECQL, RELB, RENBP, REPIN1, REV1, REXO5, RFLNA, RGL4, RGS5, RGS7, RHBDD3, RHEB, RHOJ, RIC8A, RIGI, RIMKLB, RNASE7, RNF114, RNF14,
RNF144A, RNF146, RNF166, RNF181, RNF215, ROGDI, RP9, RPH3AL, RPL19, RPL22L1, RPL23A, RPL26L1, RPL36, RPN2, RPS19, RPS27L, RPS6KA2, RPS7, RPSA2, RRAD, RRM2B, RRN3, RRP36, RSAD2, RSRC2,
RSRP1, RSU1, RTL8B, RTP4, RWDD2B, RYR2, S100A3, S100A4, S100A5, S100A6, S100P, SAA2, SAA2-SAA4, SAA4, SACK1E, SAE1, SAMD9L, SAMHD1, SARM1, SARS1, SBDS, SCAF11, SCAMP5, SCEL, SCGB3A2,
SCML1, SCNN1A, SCO2, SCRN3, SDC2, SDCCAG8, SEC14L2, SEC14L3, SEC16B, SEC61G, SECTM1, SELENOP, SELENOS, SELL, SEMA3A, SENP1, SEPHS2, SERPINA3, SERPINA5, SERPINB1, SERPINB9, SERPINE2, SERPINH1, SESN2, SETD3,
SF3B6, SH2B3, SH3BP2, SH3KBP1, SH3RF3, SH3TC2, SHCBP1, SHFL, SIGIRR, SIPA1L2, SIX1, SLC13A3, SLC15A1, SLC16A5, SLC17A9, SLC20A1, SLC24A3, SLC25A27, SLC25A28, SLC25A29, SLC25A37, SLC25A4, SLC25A6, SLC2A10, SLC2A13,
SLC33A1, SLC35B2, SLC35G2, SLC38A1, SLC38A2, SLC38A6, SLC39A14, SLC41A1, SLC43A3, SLC44A4, SLC45A3, SLC4A11, SLC5A3, SLC6A9, SLC7A4, SLC9A7, SLCO1B3, SLFN12, SLFN5, SLIRP, SLIT2, SLTM, SMAD6, SMAGP, SMC6,
SMIM3, SMIM34, SMIM44, SMOX, SMPX, SMURF2, SMYD3, SNAPC1, SNORC, SNRPN, SOX5, SP100, SP140L, SPACA5, SPATA20, SPATS2, SPIN3, SPINDOC, SPNS1, SPOCD1, SPON1, SPON2, SPRR2A, SPRY2, SRPX2,
SRSF5, SSBP2, SSR3, SSR4, ST3GAL5, ST6GALNAC3, STAMBPL1, STAT1, STAU1, STC1, STEAP1, STEAP2, STIM1, STIMATE, STK16, STK25, STK38L, STK4, STMN3, STRA6, STRADB, STS, STX11, STX16, STX1A,
STX3, SUCLG1, SUGP2, SULF2, SULT1A2, SUSD1, SUSD5, SYNGAP1, SYNM, SYT15B, TACC3, TAF1D, TAGLN, TAPBPL, TBC1D2B, TBC1D4, TBCB, TBCEL, TCF19, TCF25, TCFL5, TCIM, TCIRG1, TCN1, TCN2,
TEFM, TEKT1, TENM3, TENT4B, TERF2IP, TEX30, TFB1M, TFPT, TGDS, TGFA, TGFBR2, TGFBR3L, THBD, THBS3, THNSL2, TIMCC, TIMM23, TIMM23B, TLCD5, TLR4, TM4SF1, TM4SF18, TM7SF3, TMBIM4, TMC7,
TMED4, TMED8, TMEM128, TMEM138, TMEM161B, TMEM163, TMEM198, TMEM208, TMEM216, TMEM223, TMEM60, TMTC1, TNFRSF10A, TNFRSF10B, TNFRSF4, TNFSF13B, TNFSF15, TNFSF9, TNNC1, TNNI3, TNS2, TOGARAM1, TOGARAM2, TOMM34, TOP1,
TOP2A, TOR1A, TOX2, TP53, TP53I11, TP53I3, TP53RK, TPM2, TPM4, TRAF5, TRAK2, TRAPPC10, TREX1, TRHDE, TRIB2, TRIM14, TRIM21, TRIM22, TRIM25, TRIM35, TRIM39, TRIM40, TRIM5, TRIM52, TRIOBP,
TRIP6, TSC22D1, TSLIG1, TSPAN3, TSPAN9, TSPYL2, TSPYL4, TSTD1, TTC12, TTC14, TTC9C, TTL, TUBE1, TUBG2, TXLNG, TXNDC11, TXNDC15, TXNIP, TYW5, UACA, UAP1, UBD, UBE2C, UBE2F, UBE2G2,
UBE2J1, UBE2T, UBE3C, UBFD1, UBLCP1, UGGT1, UGGT2, UHRF2, ULBP1, UPK3B, UPP1, UQCC1, UQCR11, UROD, USP17L1, USP17L2, USP18, USP39, UXS1, VAMP5, VASP, VCL, VEGFA, VIM, VIPR1,
VLDLR, VMP1, VPS35L, VPS37A, VSIG1, VSIG2, VSTM2L, VTI1B, VTN, WAC, WARS1, WASHC2A, WASHC2C, WDR1, WDR27, WDR35, WDR87, WFDC2, WIPF1, WNT16, WRN, WSB1, WSCD2, WWC2, XAF1,
XCL2, XKR5, XPO4, XRCC2, YME1L1, ZBED11, ZBTB18, ZBTB46, ZBTB47, ZBTB7C, ZC3H7A, ZC3H8, ZCCHC24, ZDHHC14, ZDHHC2, ZDHHC6, ZEB2, ZFP30, ZFYVE28, ZMAT3, ZMYND8, ZNF117, ZNF138, ZNF211, ZNF22,
ZNF226, ZNF239, ZNF267, ZNF276, ZNF300, ZNF302, ZNF32, ZNF320, ZNF343, ZNF347, ZNF354A, ZNF354C, ZNF415, ZNF417, ZNF419, ZNF425, ZNF428, ZNF431, ZNF485, ZNF514, ZNF529, ZNF547, ZNF550, ZNF566, ZNF585A,
ZNF621, ZNF625, ZNF655, ZNF714, ZNF721, ZNF75D, ZNF773, ZNF789, ZNF790, ZNF814, ZNF83, ZNF839, ZNF853, ZNF860, ZNF862, ZNF875, ZNF92, ZNF93, ZNFX1, ZNHIT3, ZSCAN12
